Organism: Mus musculus
Source: Enrichr library RNAseq Automatic GEO Signatures Mouse
Set type: genes differentially expressed between conditions of a GEO RNA-seq study

Up-regulated or higher (250):
2510009E07Rik, 2900026A02Rik, Abhd6, Abi2, Ablim2, AC139131.1, Acaa2, Acan, Acoxl, Actn1, Adarb1, Afdn, Agap1, Alms1-ps2, Alox15, Alox5ap, Ankrd23, Arhgef33, Asah1, Atp10d, Atp6v0d2, Basp1, Bbs1, Bckdk, Bcl2a1d,
Bst2, Cacna1d, Cacng4, Ccdc120, Ccdc122, Ccdc125, Ccdc181, Ccdc60, Ccdc63, Cd200, Cd80, Cdk15, Cdk6, Cdkn1a, Cep112, Cfap300, Cntln, Cryz, Ctnnd1, Cyp4f16, Cyth4, Decr1, Dennd2b, Dgkg, Dhrs7,
Dhx58, Dock5, Dock6, Dpp4, Drc1, Dtd1, Dync2li1, Echdc2, Ect2l, Ei24, Eml6, Endod1, Erap1, F11r, Farp1, Fbxw8, Fgr, Flywch2, Frmd4a, Galnt6, Gas2l1, Gbp2, Gm10284, Gm10401, Gm10780,
Gm11284, Gm13456, Gm15583, GM20425, Gm2367, Gm2a, Gm371, Gm37108, Gm37240, Gm4204, Gm4724, Gm525, Gm6189, Gm7694, Gnb4, Gnpda1, Gpc1, Gprin3, Grn, Gucy1a1, Gucy1b1, Gucy2e, H2-Ab1, H2-Oa, Hapln1,
Hdgfl3, Hexb, Hmcn1, Hpse, I830077J02Rik, Ifi47, Ifit1, Ifitm2, Ifitm3, Ift56, Ift81, Iftap, Inava, Inf2, Inha, Inpp5f, Isg15, Itgb1, Kctd12, Kctd12b, Khdc1a, Kif3a, Klhl23, Klk8, Lamb2,
Lamp2, Large2, LHFP, Lox, Lrrc49, Lrrk2, Ly86, Lyn, Mapre3, Marveld1, Mboat1, Mboat2, Mcur1, Megf8, Micall1, Micall2, Mtap, Mtif2, Myh10, Myl10, Myo10, Myof, Myzap, Napepld, Nherf4,
Niban1, Nipsnap1, Nlrp1a, Nod2, Nphp1, Nynrin, Obsl1, Olfml3, Optn, Palld, Paqr8, Parp9, Pdgfrb, Pdzd4, Peli2, Pld2, Plekha7, Plod1, Plpp2, Pls3, Plxna1, Podnl1, Poglut2, Pon3, Ppfibp1,
Ppp1r26, Prcp, Prkar2a, Prkch, Psma8, Pstpip2, Ptpn14, Ptpn3, Rapgef5, Rbm43, Rcn1, Renbp, Rgl1, Rimkla, Rogdi, Rtraf-ps, Ryr2, Sbf2, Scn4b, Scpep1, Septin4, Sh3rf1, Sipa1l2, Slc17a7, Slc22a15,
Slc25a13, Slc27a2, Slc2a3, Slc36a4, Slc39a14, Slc44a1, Slfn9, Snap47, Snx9, Spata6, Spata7, Sptb, Ssh1, St6galnac5, Stard13, Steap4, Swap70, Syt14, Tceal3, Tdrd7, Tesc, Timp2, Tjp3, Tnfrsf8, Tpd52,
Trim34a, Trim6, Tspan32, Ttc12, Ttc8, Uaca, Utp25, Vav3, Vkorc1, Vwa5a, Wdr35, Wdr86, Wscd1, Wwc2, Xaf1, Xpa, Xylt1, Zbtb38, Zfp108, Zfp111, Zfp185, Zfp287, Zfp365, Zfp704, Zfp93

Down-regulated or lower (250):
Sdk1, Spata31g1, Sema6c, Ssh3, Lrrc73, 5330438D12Rik, Mark4, Clcn6, H6pd, Pou6f1, Dzip1, Gbp8, Me3, Hacl2, Carmil2, Gm2810, Ramp3, Ccdc85b, Amd-ps3, Gm12097, Man1a, Camk2b, Esr1, Hcn1, Mgat5,
Ccnd3, Ly6k, Gm10177, Tpra1, Adcy6, Gm28693, Camkk1, Dohh, B3galt2, Bicra, Stx1a, Mprip, Cdh24, Atp13a2, Gm2316, Phldb3, Muc3a, Col11a2, Atxn2l, Podxl2, Lonrf1, Prrc2a, Rtn4rl1, Galnt4, Gm10330,
H2-Q2, Unc5a, Esrp2, Arhgap32, Stap2, Mast3, Ptov1, Ggn, G0s2, Reg2, Abca7, Teddm2, Kdm4b, Tspoap1, Amigo3, D730001G18RIK, GM20726, Tcf3, Caps2, Wdr12, Rbm42, Atxn7l2, Marcks, Zfp219, Rasgrp2,
Ripor1, Csrnp2, Arvcf, Sharpin, Ca15, Rps12, Dpm3, Cpeb2, Zfp628, Polm, Xkrx, Epsti1, Tmem240, Slc16a4, Slamf1, E4f1, Asb6, Arhgap45, Zfp335, Mllt1, Traf4, Prrt1, Vps9d1, Ccdc88b, Gm26920,
Ptprf, Zfpm1, Tle4, Mcf2l, Rptor, Zbtb47, Trib2, Lpin2, Plet1, Hoxa7, Ppp1r12c, Ctu2, Trim46, Rnf145, Rreb1, Fbxl12, Cfap74, Sesn2, Pheta1, Prob1, N4bp3, Tnk2, Cd1d1, 9830107B12RIK, Llgl1,
Bbln, Bbc3, Plxnd1, Ccm2, Rexo1, Abi3, Prr7, Ip6k2, Itgam, Rasa4, Sap18b, Trp53bp2, Pdcd4, Nlgn2, Aars2, Slc43a2, Ephb6, Sh2d5, Nrros, Ahdc1, Adrm1, Lynx1, Gm17511, Zbtb17, Esrp1,
Tsc22d4, Olig3, Rasal3, Ppp2r3d, Coro6, Prep, Zfp64, Cbx4, Fam193b, Mex3b, F13a1, Rai1, Gpr162, Lmbr1l, Arhgap4, Gm15901, Rbm24, Unc45a, Myb, Tle1, Ralb, Aldh4a1, Rgs14, Gm7367, Pik3c2b,
Cic, Zfp707, Rorc, Socs1, Hoxa5, Ppp1r16b, Gm9522, Npas1, Mrip-ps, Prr12, Igha, Ppp1r14a, Ddx54, Sbk1, Grip2, Chst10, Prrt3, Il4ra, Spsb3, Pdk1, Ddah2, Prr14, Arpp21, Gm5784, Neil1,
Vsx2, Ptger1, Lingo4, Tmub1, Fbp1, Vps18, Ldb1, Raver2, Gm43664, Hoxa6, 2510039O18Rik, Ly6d, Oplah, Dnah17, Trim11, Garin3, Ldlrad4, Cysltr2, Slc25a47, Ccnd3-ps, Mospd3, H2bc8, Grm6, Dact1, Dnai4,
Ercc2, Me1, Gm2423, Arid3b, Hlf, Sstr2, Pramel5, Tob2, Slc49a4, Dnajc15, Slc6a19, Sdc4, Acap3, Ppfibp2, Boll, Tns1, Git1, Cacnb1, Mbd3, Bicdl1, Ppp1r37, Prdx5, Bahcc1, Itpa-ps1, Arid1b

Set: Individual Fingers Dna-Binding Ikaros GSE33693 1.1
Study: GSE33693
